Organism: Homo sapiens
Source: Harmonizome dataset Tahoe Therapeutics Tahoe 100M Perturbation Atlas
Set type: drug perturbation
Association: gene-drug perturbation associations by differential expression of gene following drug perturbation
Measurement: gene expression by RNA-seq

Increased expression (100):
- HSP90AA1 (heat shock protein 90 alpha family class A member 1)
- GBE1 (1,4-alpha-glucan branching enzyme 1)
- ERO1A (endoplasmic reticulum oxidoreductase 1 alpha)
- SOX5 (SRY-box transcription factor 5)
- HSP90AB1 (heat shock protein 90 alpha family class B member 1)
- COL5A2 (collagen type V alpha 2 chain)
- UBR5 (ubiquitin protein ligase E3 component n-recognin 5)
- CDH18 (cadherin 18)
- P4HA1 (prolyl 4-hydroxylase subunit alpha 1)
- USP9X (ubiquitin specific peptidase 9 X-linked)
- JMJD1C (jumonji domain containing 1C)
- DST (dystonin)
- ENO1 (enolase 1)
- CTNNA2 (catenin alpha 2)
- ZNF608 (zinc finger protein 608)
- ZNF292 (zinc finger protein 292)
- KMT2C (lysine methyltransferase 2C)
- HSPD1 (heat shock protein family D (Hsp60) member 1)
- WLS (Wnt ligand secretion mediator)
- NFIA (nuclear factor I A)
- LRBA (LPS responsive beige-like anchor protein)
- PABPC1 (poly(A) binding protein cytoplasmic 1)
- SLIT2 (slit guidance ligand 2)
- RBPJ (recombination signal binding protein for immunoglobulin kappa J region)
- EGLN1 (egl-9 family hypoxia inducible factor 1)
- NFAT5 (nuclear factor of activated T cells 5)
- NPM1 (nucleophosmin 1)
- ERC1 (ELKS/RAB6-interacting/CAST family member 1)
- NR4A3 (nuclear receptor subfamily 4 group A member 3)
- PCM1 (pericentriolar material 1)
- SYNE2 (spectrin repeat containing nuclear envelope protein 2)
- HELZ (helicase with zinc finger)
- GAPDH (glyceraldehyde-3-phosphate dehydrogenase)
- HNRNPA2B1 (heterogeneous nuclear ribonucleoprotein A2/B1)
- ANKRD12 (ankyrin repeat domain 12)
- NBEAL1 (neurobeachin like 1)
- ARID2 (AT-rich interaction domain 2)
- ZNF638 (zinc finger protein 638)
- PCBP2 (poly(rC) binding protein 2)
- USP34 (ubiquitin specific peptidase 34)
- WAC (WW domain containing adaptor with coiled-coil)
- HSP90B1 (heat shock protein 90 beta family member 1)
- TANC2 (tetratricopeptide repeat, ankyrin repeat and coiled-coil containing 2)
- BBX (BBX high mobility group box domain containing)
- PRKDC (protein kinase, DNA-activated, catalytic subunit)
- PDIA3 (protein disulfide isomerase family A member 3)
- TPM3 (tropomyosin 3)
- SPATS2 (spermatogenesis associated serine rich 2)
- ITGB1 (integrin subunit beta 1)
- KTN1 (kinectin 1)
- CCSER1 (coiled-coil serine rich protein 1)
- RPL4 (ribosomal protein L4)
- VMP1 (vacuole membrane protein 1)
- SIK3 (SIK family kinase 3)
- ARIH1 (ariadne RBR E3 ubiquitin protein ligase 1)
- BPTF (bromodomain PHD finger transcription factor)
- GNAS (GNAS complex locus)
- PTGES3 (prostaglandin E synthase 3)
- ERBB4 (erb-b2 receptor tyrosine kinase 4)
- EEF1A1 (eukaryotic translation elongation factor 1 alpha 1)
- ASPH (aspartate beta-hydroxylase)
- EIF2AK2 (eukaryotic translation initiation factor 2 alpha kinase 2)
- TAOK1 (TAO kinase 1)
- BNIP3L (BCL2 interacting protein 3 like)
- SERTAD2 (SERTA domain containing 2)
- CCDC88A (coiled-coil and HOOK domain protein 88A)
- YWHAZ (tyrosine 3-monooxygenase/tryptophan 5-monooxygenase activation protein zeta)
- TOP2A (DNA topoisomerase II alpha)
- CENPF (centromere protein F)
- KDM2A (lysine demethylase 2A)
- XPO1 (exportin 1)
- DYRK1A (dual specificity tyrosine phosphorylation regulated kinase 1A)
- BNIP3 (BCL2 interacting protein 3)
- NGLY1 (N-glycanase 1)
- DSCAM (DS cell adhesion molecule)
- JARID2 (jumonji and AT-rich interaction domain containing 2)
- CLTC (clathrin heavy chain)
- APLP2 (amyloid beta precursor like protein 2)
- HNRNPR (heterogeneous nuclear ribonucleoprotein R)
- AUTS2 (activator of transcription and developmental regulator AUTS2)
- TAF15 (TATA-box binding protein associated factor 15)
- NIPBL (NIPBL cohesin loading factor)
- AKAP9 (A-kinase anchoring protein 9)
- EIF4G2 (eukaryotic translation initiation factor 4 gamma 2)
- KMT2E (lysine methyltransferase 2E (inactive))
- NFIB (nuclear factor I B)
- AGAP1 (ArfGAP with GTPase domain, ankyrin repeat and PH domain 1)
- CHD7 (chromodomain helicase DNA binding protein 7)
- TPM4 (tropomyosin 4)
- USP37 (ubiquitin specific peptidase 37)
- SBF2 (SET binding factor 2)
- FXR1 (FMR1 autosomal homolog 1)
- AGTPBP1 (ATP/GTP binding carboxypeptidase 1)
- ASCC3 (activating signal cointegrator 1 complex subunit 3)
- SIPA1L1 (signal induced proliferation associated 1 like 1)
- KIF1B (kinesin family member 1B)
- UBR3 (ubiquitin protein ligase E3 component n-recognin 3)
- ASPM (assembly factor for spindle microtubules)
- HS2ST1 (heparan sulfate 2-O-sulfotransferase 1)
- UBE4B (ubiquitination factor E4B)

Decreased expression (100):
RAD51B, PTMA, TENM3, NR5A2, RPL37A, SCD, MCTP1, RPL35A, RPL26, PDE4D, NAP1L1, SOX2, ALDH7A1, RPL13A, OSBPL10, ACTG1, RPL11, RPL38, RPS23, RPS29, MYL12A, TPT1, EGR1, NOP56, RPS24,
EMP1, RPS21, RPS3, CMSS1, CAVIN1, DNMBP, RSL1D1, RPS12, RPS27A, SHROOM3, NR2F1, CELF1, MAP3K14, RPL34, MYL12B, UBE2E2, NOL8, DNAH14, CASK, RPL12, RPLP2, PA2G4, YTHDF2, NOC3L, RPS2,
FASN, CDV3, RPL36, RPL8, ATXN10, GJA1, EEF1D, TRAP1, PRRC2B, BACH2, ZNF33A, VIM, TFPI2, RPL9, RPL7L1, ZNF544, RPS11, FBXO22, NEDD4, ZFP36L1, KDM3A, RPL31, KCNH5, HSPA5, RPS14,
LARP1, SLC7A1, HHIP, TNPO2, SLC39A11, FRMD5, PCDH11X, EIF5B, RPL19, ZSCAN5A, E2F3, ST13, EFNA5, NDUFA13, FKBP10, HELZ2, B4GALT5, KIAA0825, RPL18, C1orf159, RPL7A, HNRNPAB, MTAP, DIDO1, RPL41

Gene list: MK-8353_C-33 A
MK-8353 perturbation in C-33 A cell line (Tahoe Therapeutics)
